Gene list: CPC018 A549 6H-rottlerin ncgc00025228-11-10.0
Species: Homo sapiens
Database: Enrichr library LINCS L1000 Chem Pert
Set type: genes differentially expressed after treatment with a drug or compound
Resource: https://clue.io/

Up-regulated or higher (84):
- QKI (QKI, KH domain containing RNA binding)
- ZNF783 (zinc finger protein 783)
- FKBP1A (FKBP prolyl isomerase 1A)
- SLC5A6 (solute carrier family 5 member 6)
- GTF2H2B (general transcription factor IIH subunit 2B (pseudogene))
- TAF6 (TATA-box binding protein associated factor 6)
- C11orf71 (chromosome 11 open reading frame 71)
- ADH5 (alcohol dehydrogenase 5 (class III), chi polypeptide)
- MAP3K3 (mitogen-activated protein kinase kinase kinase 3)
- IGF2R (insulin like growth factor 2 receptor)
- HNRNPA3 (heterogeneous nuclear ribonucleoprotein A3)
- JAK2 (Janus kinase 2)
- CBLL1 (Cbl proto-oncogene like 1)
- TMEM132A (transmembrane protein 132A)
- RADX (RPA1 related single stranded DNA binding protein, X-linked)
- OTOF (otoferlin)
- CCDC59 (coiled-coil domain containing 59)
- DPT (dermatopontin)
- TNK2 (tyrosine kinase non receptor 2)
- COCH (cochlin)
- LPCAT4 (lysophosphatidylcholine acyltransferase 4)
- DYRK2 (dual specificity tyrosine phosphorylation regulated kinase 2)
- AGO2 (argonaute RISC catalytic component 2)
- TM4SF1 (transmembrane 4 L six family member 1)
- ST8SIA3 (ST8 alpha-N-acetyl-neuraminide alpha-2,8-sialyltransferase 3)
- ITGBL1 (integrin subunit beta like 1)
- MBNL1 (muscleblind like splicing regulator 1)
- SOX11 (SRY-box transcription factor 11)
- IL16 (interleukin 16)
- NOS3 (nitric oxide synthase 3)
- IL22RA1 (interleukin 22 receptor subunit alpha 1)
- WSB2 (WD repeat and SOCS box containing 2)
- PPIA (peptidylprolyl isomerase A)
- MIS18A (MIS18 kinetochore protein A)
- ITCH (itchy E3 ubiquitin protein ligase)
- IGFALS (insulin like growth factor binding protein acid labile subunit)
- ITGA5 (integrin subunit alpha 5)
- DNAJC6 (DnaJ heat shock protein family (Hsp40) member C6)
- TRIM13 (tripartite motif containing 13)
- IL15 (interleukin 15)
- DPF2 (double PHD fingers 2)
- DTNA (dystrobrevin alpha)
- NAP1L1 (nucleosome assembly protein 1 like 1)
- ITGA6 (integrin subunit alpha 6)
- ALMS1 (ALMS1 centrosome and basal body associated protein)
- PRCP (prolylcarboxypeptidase)
- KIF1B (kinesin family member 1B)
- TMEM230 (transmembrane protein 230)
- B9D2 (B9 domain containing 2)
- KLC2 (kinesin light chain 2)
- JUN (Jun proto-oncogene, AP-1 transcription factor subunit)
- NPAS2 (neuronal PAS domain protein 2)
- HTR5A (5-hydroxytryptamine receptor 5A)
- RTN3 (reticulon 3)
- APOOL (apolipoprotein O like)
- BAZ2A (bromodomain adjacent to zinc finger domain 2A)
- SCYL3 (SCY1 like pseudokinase 3)
- CEP72 (centrosomal protein 72)
- OR2B2 (olfactory receptor family 2 subfamily B member 2)
- ADRA1A (adrenoceptor alpha 1A)
- APMAP (adipocyte plasma membrane associated protein)
- REEP4 (receptor accessory protein 4)
- DDX19A (DEAD-box helicase 19A)
- HAVCR1 (hepatitis A virus cellular receptor 1)
- GABRB3 (gamma-aminobutyric acid type A receptor subunit beta3)
- ATP8A1 (ATPase phospholipid transporting 8A1)
- WNT7A (Wnt family member 7A)
- PDE4DIP (phosphodiesterase 4D interacting protein)
- CDC14A (cell division cycle 14A)
- LOX (lysyl oxidase)
- PRNP (prion protein (Kanno blood group))
- AOX1 (aldehyde oxidase 1)
- ATXN10 (ataxin 10)
- DPM2 (dolichyl-phosphate mannosyltransferase subunit 2, regulatory)
- PTGDR (prostaglandin D2 receptor)
- ZNHIT2 (zinc finger HIT-type containing 2)
- CLCNKB (chloride voltage-gated channel Kb)
- HBB (hemoglobin subunit beta)
- PPFIBP2 (PPFIB scaffold protein 2)
- ATP2B1 (ATPase plasma membrane Ca2+ transporting 1)
- LILRB3 (leukocyte immunoglobulin like receptor B3)
- FAM234B (family with sequence similarity 234 member B)
- ALG8 (ALG8 alpha-1,3-glucosyltransferase)
- TAF4 (TATA-box binding protein associated factor 4)

Down-regulated or lower (38):
- ADCK2 (aarF domain containing kinase 2)
- ADH1B (alcohol dehydrogenase 1B (class I), beta polypeptide)
- AGRN (agrin)
- AMZ2 (archaelysin family metallopeptidase 2)
- ANK1 (ankyrin 1)
- APOC4 (apolipoprotein C4)
- APPBP2 (amyloid beta precursor protein binding protein 2)
- ASGR2 (asialoglycoprotein receptor 2)
- B3GALT1 (beta-1,3-galactosyltransferase 1)
- BBS4 (Bardet-Biedl syndrome 4)
- BNC2 (basonuclin zinc finger protein 2)
- BRCA2 (BRCA2 DNA repair associated)
- C6orf62 (chromosome 6 open reading frame 62)
- CD86 (CD86 molecule)
- CD8A (CD8 subunit alpha)
- CDK10 (cyclin dependent kinase 10)
- CYLD (CYLD lysine 63 deubiquitinase)
- DKC1 (dyskerin pseudouridine synthase 1)
- DTNB (dystrobrevin beta)
- EED (embryonic ectoderm development)
- EGFR (epidermal growth factor receptor)
- ESRRA (estrogen related receptor alpha)
- FBXO38 (F-box protein 38)
- FKBP4 (FKBP prolyl isomerase 4)
- GCNT3 (glucosaminyl (N-acetyl) transferase 3, mucin type)
- HADHA (hydroxyacyl-CoA dehydrogenase trifunctional multienzyme complex subunit alpha)
- HEBP1 (heme binding protein 1)
- HLF (HLF transcription factor, PAR bZIP family member)
- HLTF (helicase like transcription factor)
- IARS2 (isoleucyl-tRNA synthetase 2, mitochondrial)
- NRG1 (neuregulin 1)
- PAPPA2 (pappalysin 2)
- PHGDH (phosphoglycerate dehydrogenase)
- PIK3R3 (phosphoinositide-3-kinase regulatory subunit 3)
- POLD4 (DNA polymerase delta 4, accessory subunit)
- PSMC6 (proteasome 26S subunit, ATPase 6)
- RNMT (RNA guanine-7 methyltransferase)
- USP14 (ubiquitin specific peptidase 14)
